CPC006 HT29 24H-arachidonyl trifluoro-methyl ketone-80.0
Homo sapiens, Enrichr library LINCS L1000 Chem Pert

Set type: genes differentially expressed after treatment with a drug or compound
Resource: https://clue.io/

Up-regulated or higher (231):
AASS, ABHD17B, ACAP1, ACSF2, ACTG1, ADCYAP1, ADH5, ADIPOR1, AKIRIN2-AS1, AKR1A1, AKR1B1, AKR1C2, ALDOB, ALOX15, ANKRA2, ANKRD10, ANKRD12, ANP32A, ANXA2P1, ANXA2P2, AP2S1, APOE, ARG2, ARHGAP28, ARHGEF3,
ARID1A, ATG9A, ATP11A, ATP8B3, ATXN2L, AVP, B3GALT2, BAP1, BBX, BCL6, BEST2, BIK, BRD3OS, BRS3, BSPRY, C11orf71, C2CD3, C5, CACNA1B, CACNA1D, CACNG4, CALM3, CAPG, CAPN10, CAPZA2,
CCDC106, CCDC144A, CCDC90B, CCHCR1, CCL25, CCN1, CCNA1, CCND1, CCND3, CCR3, CCR9, CD81, CD99, CDC40, CDH15, CDH3, CDHR1, CDKN2A, CEP68, CFH, CHD1L, CLDN7, CLN3, CLN8, CLU,
CNPY2, CNTN1, COL1A1, CRADD, CRAT, CREBL2, CST8, CSTF2, CT62, CTBP1, CXCL10, CYP46A1, CZIB, DCAF10, DDX18, DDX28, DDX31, DERA, DICER1, DKK3, DLEC1, DNAI2, DNMT3L, DPM2, DST,
DYNC1LI1, DYNLT1, ECH1, EDEM3, EHD1, ELL, ENDOU, ENSA, EOLA1, EP300, EPHA3, EPN2, ERGIC3, ERLIN1, ESD, ETHE1, ETV2, EZH1, F13B, FAM120A, FAM131B, FAM168B, FAM53C, FBXL12, FBXL14,
FBXO24, FGF5, FHIP2B, FLNA, FNBP1, FOSL2, FOXJ2, FOXRED2, FSCN1, GABRA3, GABRB3, GAPDH, GNL3LP1, GTF2H3, GUCY1B1, GYPA, HADHA, HDGFL3, HEBP1, HERC6, HFE, HIC2, HIGD1B, HIGD2A, HIVEP1,
HLF, HLTF, HMGN4, HNF4A, HNF4G, HNRNPAB, HOMER2, HSD17B11, HSP90B1, HSPH1, IL17RC, INPP5D, IRS4, ITGA4, ITGB3, JPT2, KNG1, LAP3, LIMCH1, LOC220594, LOXL1, LRRC14, LSM14A, MAIP1, MARS1,
MAU2, MELK, MIA2, MPC2, MPIG6B, MVB12B, NEUROG3, NFE2L2, NPBWR2, NPRL3, NR2F6, NREP, PCM1, PHGDH, PKP3, PLS1, PMM2, PMPCA, PNLIPRP2, PNMA2, POP4, PRKAG2, PSMD9, PTK2B, RABL6,
RARB, RBPMS, ROBO3, RPA2, RTN3, SDHAF3, SH3BP5, SIRT3, SMC1A, SMG7-AS1, SORBS3, SPACA9, SSBP2, ST3GAL6, STK10, TATDN2, TBC1D9B, TFDP2, TIMP3, TKFC, TLL2, TMCC1, TRAP1, UBE2C, UBQLN2,
VAV3, VWA7, ZC3H7B, ZKSCAN5, ZNF586, ZNF821

Down-regulated or lower (241):
GOSR2 NRP1 ANKLE2 CLEC1B ACTR3 DBN1 ANK1 TSPAN4 AK4 PPIA TGFBR2 EYA2 DMPK AMH CAP2 CRYAB FXYD7 EPOR OXCT1 CHUK WSB1 LSR SUGCT CYP1A1 CAPN2
NR4A3 CD4 FBN1 COPB2 KIR2DS5 CCNH DPF2 ARHGDIB ADGRB1 FGF18 GARRE1 TMEM242 ALX3 TXNL4B EFNA4 FBXW4P1 BLMH CD7 CDC16 ATP5MJ ARF1 LAGE3 RBM6 ARL6IP4 ELAVL4
CST7 ABHD5 NIBAN1 CNOT4 URI1 CDHR5 HAUS6 PTK2 BCAR3 FOXD2 CMPK1 ADRB3 ADCY1 SACK1E HAND2 COMT COX7B LHCGR FER NENF GFI1B ASMT AASDHPPT DNAJC4 DPT
MYO1F GYPA AMD1 CLTB TIMM17B ABCC1 TBC1D31 ELF4 AGXT BUB1B IL1R1 EGFR ACTR5 ERBB2 COL1A1 SHC1 CEP57 CACNG1 CD47 ANKHD1 NCK2 CCNT2 ADAMTS6 DHX34 JMJD6
EFCAB14 CD164 PUM2 GPATCH3 COL5A1 WASF3 ELAVL1 AGGF1 PPP1R13B GAPDH AP1S1 ELMO1 NRSN2 LRRC41 CDH2 ADAM12 FEV CCL8 RAB27A CUL9 GOLGB1 DNAJC11 FERMT2 GPRC5B ARAP3
GRSF1 ALDH4A1 SHB H2AC8 DNAI1 DHRS7B HNRNPL APPBP2 APC2 DDB2 CASK GADD45GIP1 ALDOA CD40 STAT5B FAN1 CLCA1 ACTB CDC25A AGER ATP6V1D APOA1 CLIC3 CENPA GAP43
ARPP19 CLEC5A GRIA3 BCL6 GARS1 GRK3 NAV2 BTN3A1 CIAPIN1 CDC123 CTNNA1 NUP133 ARFIP1 CD80 APAF1 DNM2 FPGT ADAMTS2 CDC14A CHRNA4 ATXN7L1 TUBB6 CDKL5 DEGS1 CDX1
CASP2 ASGR1 COX7A2 MGRN1 CASP10 GNLY GABRA5 ALAD PPP1R17 CR2 CES3 TMCO1 DOCK9 DCAKD TRAPPC6A AXIN1 ASB1 PRKACA CPNE3 ATN1 CACNA1I DOT1L ARL1 GABRP MYL9
LINC00652 ANXA2P3 AHCYL2 IHH AKR1C1 CD55 PTPN21 NOS3 ABHD17A FHL1 WNT6 CHST3 NRAS CTAG2 CCL18 BAHD1 ANKRD13C-DT WDR26 DAXX ARHGAP35 ZC2HC1C CPSF7 GK C14orf93 EPHA4
CYP2C9 GUCY1A2 FOLH1 COA1 IKBKE AQP9 CACNG2 GABPA DUSP3 PSME2 CD44 CHL1 CCL22 CABIN1 SATB1 ADAM5
